Organism: Homo sapiens
Source: Enrichr library Disease Perturbations from GEO
Set type: genes differentially expressed in disease samples or models against controls
Resource: http://www.ncbi.nlm.nih.gov/geo/

Up-regulated or higher (163):
H2AC19 SLC75A1 DPY19L4 MEST AZU1 H2AC8 DDIT3 HOXA9 ADGRA2 P3H1 PRSS21 AKR7A2 CITED2 HOXA5 H2BC4 LGALS3BP SPINK2 AGR2 PLPPR3 HHEX PRAME EVA1B CEP55 GLA PTPN7
H1-2 TMEM176A TRPM4 OLFML2A LOC283683 ATP8B4 SPATA20 ZP3 FABP5 DUSP10 NOD1 H2AC6 S100B XIST H2BC9 ZFTA SDC2 IL18 ERLIN2 H2BC6 TIPARP DLK1 EFHC1 RBKS PSRC1
H2BC5 ARTN RAB33A DEFB1 TIE1 BAHCC1 QTGAL CEBPA SMYD3 TENT5A XAGE1B CARD9 HSPA1A H2BC8 COL9A2 SLC17A9 EPS8 IGFBP2 CHRNA7 WT1 CTSG APOC2 DUSP3 JAG1 AOC1
AK2 STAR PFKP CKM RNASE3 ANGPT1 KPNA4 PRG2 C1orf54 PBX3 PRR16 HSPA1B KCNE5 CLEC11A SERPING1 BACE1 WHAMMP3 HSPB1 MAFF INAVA RCN1 MEIS1 H2BC12 BAG4 LAMP5
ITGA7 FLT3 KRT18 ID1 DEPTOR DNMT3B LTC4S CFAP20 SPRY2 NREP SLC15A2 H2BC21 FEZ1 DHRS9 QPRT EXTL2 H2BC12L GFI1 TMEM176B HOXA10 ERLIN1 ASS1 CFD RNASE2 AHR
MRPL33 PLTP FUT4 HOMER3 H2AC17 COCH GNAI1 LAIR1 SLC2A5 EAF2 PCBD1 BIK GOLGA8H H2BC7 MMRN1 TCTA CADM1 NETO2 LPL CLIP2 CD180 ATF3 PIGK FOSL1 RNASE2CP
NUCB2 PLA2G4A NR1H3 H2BC10 CCNA1 GSN H2AC7 TOB2 ADA CCL23 BGLAP RASGRP3 HCAR3

Down-regulated or lower (437):
LCK, ADD2, PLBD1, TOB1, RBM38, CAPRIN2, UGCG, FYB1, TJP2, NCK2, CA1, KCTD12, S100A9, DYNLT1, NMRK1, ISG20, GYPC, IL4R, CPOX, ATXN1, TMEM131L, SIK1, RASGRP1, CD59, LY9,
KIAA0513, MBOAT2, GPR65, GFI1B, TGFBR2, S100A10, CD79A, CYP1B1, PGGHG, EVL, MMP8, SLC16A6, IGLC7, IGK, ARG1, TSPAN13, NELL2, CBX7, CD2, CAST, TUBA4A, FCER1A, SPIB, ARL4C, ALDH1A1,
CREM, IVNS1ABP, DUSP2, REXO2, TRDV3, CYFIP2, PRF1, TNFRSF14, MAP3K7CL, SLC15A3, TRIB2, CD24, MS4A1, CDKN1B, GPR18, SLC2A3, PRKD3, MYBL1, TBC1D9, LGALS3, CYAT1, TLR8, CCDC69, ITGA6, APP,
RHAG, BIRC3, PBK, TAL1, SKAP1, IGKC, KLRC1, PLXNC1, TREM1, NR1D2, MXI1, TRAT1, RUBCNL, IGLL1, IL2RB, MKNK2, C5AR1, CTSH, XCL1, EPCAM, TFRC, FCN1, GPRASP1, PADI4, BACH2,
SGMS1, SORL1, ZAP70, IGHV3-23, TGIF1, RBL2, RETN, CEACAM8, DAAM1, TMEM243, CTSE, KDM5D, SELL, PLCL2, MINPP1, ITPKB, MALT1, TRAJ17, SYNE1, LY96, HK1, POU2AF1, MXD1, BLVRA, CDA,
GNLY, GZMK, AREL1, IL10RA, CA2, BIN1, BLNK, BTN3A3, TRAF5, IGLV2-11, MCUB, XK, CD52, SLC25A37, MPO, TPD52, IGLV2-23, IGKV1OR2-108, RHD, TRIM58, PLAAT4, NAMPT, ETS1, LILRA3, RBM47,
CCR7, TXNIP, SYNE2, VCAN, FECH, KLRD1, MX1, TRAK2, PIK3IP1, CTSS, PF4, FMR1, XCL2, IL32, TGFBR3, NRGN, LCN2, SH3BP5, IGHV4-31, DDX3Y, PRDX2, FPR2, ALAS2, MAL, FPR1,
VPREB3, ADA2, ALOX5, SLC22A4, P2RX5, CD79B, PITPNC1, EEIG1, SGK1, RYBP, CD247, RESF1, CD55, SPNS1, ICOS, CKAP4, GBP1, TSPO2, VNN2, IGHV1-69, ANXA5, SERPINA1, MEGF9, CD8B, APOBEC3A,
CD3G, TRBC1, PPOX, NPL, KLRF1, PVRIG, BCL2A1, SH3TC1, HMBS, LTB, FCGR3A, GCH1, LEF1, RETREG1, UROD, CCL4, SERINC5, RTN1, KLRK1, NR4A2, SIDT1, SPOCK2, IGHV3-48, IGF2R, RIPOR2,
SPON2, CYP4F3, CD3D, LILRB2, PTPRE, VOPP1, IGLV1-44, FAM117A, MLIP, ENPP4, CROCCP2, SERPINE2, LOC100510678, DPYD, CD3E, IL7R, DPYSL2, RAB20, ECI2, MNDA, GATA1, MYL4, PTGS2, MYH10, RPS4Y1,
S100A8, KDM7A, KLRB1, BPGM, NMU, PPBP, F5, CST7, IGL, MOSPD1, DNTT, IRF2, SLC38A1, CEMIP2, QPCT, AMMECR1, FUCA1, TGFBI, ATP6V0E2, SNCA, REEP5, BCL11B, ZNF331, PFKFB3, NCF2,
H1-0, TMCC2, FNIP1, MIS12, CD14, RUNX3, HBA1, CLIC3, IFITM1, MMD, LBH, SGPP1, IGLJ3, CRTC3, UBAC1, TMEM204, AQP9, EPB42, FOXO1, BNIP3L, IGHV4-59, STAT4, NACC2, PDE4B, CD7,
MARCHF8, RGS2, MYOM2, TIAM1, ARID5B, PAX5, SLC4A1, TCF4, ANK1, IER3, GZMA, MAD1L1, IGLL3P, DGKA, ITK, RAB31, CCL5, GIMAP6, ABLIM1, IGHG3, BTG2, SERPINB2, CD27, PRKCH, GCA,
RIN2, SELENBP1, PPP1R16B, AKTIP, SYNRG, MTMR11, DENND2D, CHST15, FAM13A, JCHAIN, HK3, CPVL, GCLM, LOC652493, IL18RAP, SERPINB9, IGHA2, IQSEC1, BLVRB, LXN, TNFRSF1B, GIMAP4, CDH1, THEMIS2, DMTN,
KAT2B, VPREB1, KCNH2, GSAP, POLE2, G0S2, FGL2, ANXA3, IGKV3D-15, CAVIN2, HOPX, GABBR1, CRLF3, KLF1, PKLR, SAMSN1, FOXO3, HLA-DQA1, HLA-DOB, IGKV4-1, MS4A6A, WIPI1, LTF, MGAM, CXCR4,
IPCEF1, FCAR, S100A12, AUTS2, FHL2, SECTM1, AKR1C3, FCMR, EIF1AY, NLRP1, CD48, IFI30, KEL, TRAC, ZHX2, CLEC7A, IGKV1-5, SLC7A7, IGHG1, LOC100133862, TENT5C, CRISPLD2, ALDH2, PTPN4, CD8A,
TBC1D4, SLC2A14, PIK3R1, GYPA, HBD, TNFAIP3, GZMB, CXCL12, CLEC2D, AHSP, CSGALNACT1, CLEC4A, PLEKHA1, PTPRC, CD160, RHOH, GPR171, MAST3, SPTA1, LSP1, CYTIP, CHST2, OPTN, PARP12, FGR,
FYN, HBG2, GYPB, MMP9, OAT, GZMH, LOC100133583, HBB, RHCE, SMPDL3A, PFKM, TCL1A

Gene set: acute myeloid leukemia DOID-9119 human GSE9476 sample 782
Study: GSE9476
